Organism: Homo sapiens
Source: Enrichr library Table Mining of CRISPR Studies
Set type: hits from tables of published CRISPR screens

Genes (10):
NR3C1, F11R, MLANA, CDX1, IFFO1, CLIP4, GUCY2C, CHMP4C, HSD17B11, PAX8

Set: Yielded mcfs method features genes, PMC6701289 (Table3)
Study: PMC6701289
